Organism: Homo sapiens
Source: Harmonizome dataset LINCS L1000 CMAP CRISPR Knockout Consensus Signatures
Set type: gene perturbation
Association: gene-gene associations by differential expression of gene A following perturbation of gene B
Measurement: gene expression by L1000 assay

Increased expression (249):
XIC GNAS PEG3 DHRS2 MAGEA3 KRT18 ATF3 ANXA3 CRISP3 S100P LTF EEF1A2 CLU KRT7 TNFAIP3 LGALS1 GOLGA8A COL4A5 SRC SPARC SLPI PROM1 NIBAN1 ACTN1 ADD3
NID1 SCGB2A1 PHACTR2 TOB1 FBLN5 MAGEA12 ELANE SLC2A10 SCGB2A2 ABHD4 MS4A3 MFAP5 UGT2B28 CLEC11A SLC6A8 OXTR RGS1 PDGFC ZYX PLCB1 MEIS1 CDH2 CCR7 SNRPB CUX1
TENT5A PIK3CD PPM1H IRS2 GSTM3 PRAME SMC1A ADAM12 PXDN SLC24A3 PEG10 H1-10 NHERF1 RHOBTB3 PPIF ARHGEF40 DNAJA3 ARPC1B KAZN DLK1 TLE4 PIP4K2A CSRP2 RASSF2 ECHDC2
TIMP1 HMG20B PAX6 PPP1R15A AMIGO2 KLF9 AZGP1 CA2 NOTCH2NLA SERPING1 CXCL8 MSX1 DENND5A RRAGD FABP4 MYO5C QKI CD99 TRIB3 SFRP1 PIGB RUNX3 PLAT FZD2 DDX21
ZKSCAN1 ZNF91 SPOCK1 CEACAM8 HOXB2 ITPKB MAP1LC3B FNDC3B GALNT7 MYL1 MEIS2 GPM6B ALDH1L1 FLNA CX3CL1 STIP1 ANO1 PSCA CSTA PFN2 SGCE CFD SHC1 TNFAIP6 NACC2
MUC16 GAREM1 NOSIP PLAGL1 PEA15 CLC SRPX MGAM DEFA4 C3 GUSBP3 TCN1 BEX1 FAM114A1 EMX2 WLS CDR2L CYBA ANO10 PMP22 PLLP MPO PACSIN3 SOBP ARMCX3
ZW10 FBN2 LHFPL6 PDZK1 ASNS C7 RYBP ADAT1 LONP1 FMO2 ASPH PPP1R9A FAM107A CALR U2AF1 PTPRM COL4A6 CST3 DGKZ TMEM255A LAMB1 ANXA6 GRAMD2B EPB41L1 SCGB1D2
PBX1 LYZ H1-0 RBMS1 PRKCQ TPST1 CDKN1B XYLT1 DKK1 CHMP6 PDXK GPC3 SOX11 TGFBR3 UBA1 AGT NQO1 CST7 TCTA SGK1 NBPF10 ZNF83 LEF1 CNTN1 NEK7
APBB2 S100A9 DUSP2 QPCT PITX1 GYS1 SMARCA1 PPFIA1 SPHK1 FAM13B KIF3B LCN2 ZNF331 PRMT1 IL7R TRIM44 FN1 EIF5A BCAP31 MMP2 HMOX1 IGHMBP2 SLC20A1 APOB SORL1
NDRG2 SUPV3L1 FRY KIF5C RB1 PRKD3 RGS5 S100B XPNPEP1 GNG11 SMURF2 ZBTB10 VCAM1 KRT19 COL6A2 POLR2E TNFAIP2 PERP TPTE STC2 LYST PLIN3 CCNH CREM

Decreased expression (250):
RPS4Y1, EIF1AY, KDM5D, CHP1, MEF2C, CXCL14, SIRT3, LGALS4, TSPAN8, SLC25A46, POSTN, DDX3Y, CEACAM5, GPX2, EPHB2, NFE2L3, FCGBP, DEGS1, SYBU, FABP1, CDH1, TPST2, CYP1B1, MMP12, DCLK1,
CRYBG1, PLA2G2A, MAFB, COLEC12, USP9Y, SATB2, SPINK5, SPINT2, VSNL1, NVL, STEAP1, HPGD, CTSH, NRN1, IGFBP5, RNF128, CEACAM7, CXCR4, CDCA4, GIMAP6, NOX1, MAOA, ENO2, SDC1, LMO3,
TMEM176B, CYP2B6, THAP11, OSBPL3, SRD5A1, RBM47, MALL, COMP, CA12, FBXW7, KCTD12, IPO13, ALDH3A2, CNPY3, CLCA1, CALB1, L1TD1, ADGRF5, MYO1B, TFF3, EFEMP1, RBPJ, ASS1, IFITM1, LSM5,
SERPINB9, LYN, F12, MOXD1, PTPRN2, PARM1, HSD17B8, FAM3C, ADH5, HMGB3, PRDX4, TRIB2, NT5E, SCN3A, TSPAN7, CDC42EP3, RNASE1, PCK1, MGP, TTTY15, MAF, GPA33, SYT1, BAG2, DES,
KRT15, ALDH2, TMC5, FAT4, CD93, TMEM176A, PTPRO, COL1A2, PNP, TENT4A, EDNRB, GNMT, TLR4, ACAA2, NKX2-1, TMEM106B, FBXO28, DPEP1, CALCRL, NELL1, IGFBP4, ACSL5, MSMO1, DSG1, GIMAP4,
RGS17, PLN, WEE1, ATP10B, EAF2, F2RL1, EREG, PMEPA1, FUCA1, SLCO1B3, KRT1, UGT2B17, TLCD3A, ADIRF, SCO2, CD27, TRIM8, AOC1, CALML3, EFNA5, SLC22A1, RNASE6, ZBTB18, SFTPA2, GSPT2,
RRAS2, FLRT2, NEFM, JAG2, EPHX3, STC1, SFN, GLS2, SNAP25, LTBP1, PER2, NUDT4, CRCT1, CD1A, DDC, KRT16, HCFC1R1, CRABP1, MTCL1, KHDRBS3, CUX2, MEST, TNFRSF1B, AHR, ANOS1,
DAXX, PKP1, DDN, PCSK2, PLEK2, MIOS, CH25H, NPY, PYCARD, LMNA, MANEA, RUBCNL, GSTT1, EMCN, TXN, AGFG1, AGPAT5, BPHL, PCGF2, REG1B, CD248, RLN1, SCN3B, IL7, ITPR3,
ADORA2B, PLS3, RAPGEF2, SERPINB3, CFI, SLBP, ATP8A1, RCBTB2, TMEM35A, CCNI, LAMP3, ID1, STMN2, IRS1, MUC2, SLURP1, RIMS3, SERPINF1, PHF10, MRPL44, GLO1, PI3, POU2AF1, PRKY, BMERB1,
NAT2, STAC, CTNNB1, GALNT10, SLC3A1, RPIA, STOM, LPCAT1, KRT6A, CYP4F2, AHNAK2, MEAF6, HMGN4, SCNN1A, ALOX15B, CEP15, TSHR, ACP3, KRT6B, CSGALNACT1, CR2, TMEM9B, ZG16, ENC1, DESI1

Set: DPP8
dipeptidyl-peptidase 8. This gene encodes a member of the peptidase S9B family, a small family of dipeptidyl peptidases that are able to cleave peptide substrates at a prolyl bond. The encoded protein shares similarity with dipeptidyl peptidase IV in that it is ubiquitously expressed, and hydrolyzes the same substrates. These similarities suggest that, like dipeptidyl peptidase IV, this protein may play a role in T-cell activation and immune function. Alternatively spliced transcript variants encoding different isoforms have been described. [provided by RefSeq, Jul 2008] (NCBI Entrez Gene Database, 54878)
Link: https://ncbi.nlm.nih.gov/gene/54878
